CRCGN016_MCF10A.TP53.M_24H:G12
Homo sapiens, Harmonizome dataset Carcinogenome Chemical Perturbation Carcinogenicity Signatures

erythrosine 11.22 um perturbation at 24 h in MCF10A.TP53.M (Carcinogenome)

Set type: small molecule perturbation
Association: gene-small molecule perturbation associations by differential expression of gene following small molecule perturbation
Measurement: gene expression by L1000 assay

Increased expression (34):
- ADO (2-aminoethanethiol dioxygenase)
- SLC37A4 (solute carrier family 37 member 4)
- ABCB6 (ATP binding cassette subfamily B member 6 (LAN blood group))
- ID2 (inhibitor of DNA binding 2)
- BMP4 (bone morphogenetic protein 4)
- VGLL4 (vestigial like family member 4)
- DDX10 (DEAD-box helicase 10)
- PPOX (protoporphyrinogen oxidase)
- INTS3 (integrator complex subunit 3)
- TLCD3A (TLC domain containing 3A)
- KDM5D (lysine demethylase 5D)
- JMJD1C (jumonji domain containing 1C)
- COMP (cartilage oligomeric matrix protein)
- TRAPPC4 (trafficking protein particle complex subunit 4)
- CH25H (cholesterol 25-hydroxylase)
- HLA-DRA (major histocompatibility complex, class II, DR alpha)
- LYN (LYN proto-oncogene, Src family tyrosine kinase)
- DDX3Y (DEAD-box helicase 3 Y-linked)
- CSTF2T (cleavage stimulation factor subunit 2 tau variant)
- NRBF2 (nuclear receptor binding factor 2)
- TSPAN3 (tetraspanin 3)
- PCYOX1L (prenylcysteine oxidase 1 like)
- TMEM109 (transmembrane protein 109)
- LGALS1 (galectin 1)
- EIF1AY (eukaryotic translation initiation factor 1A Y-linked)
- BST2 (bone marrow stromal cell antigen 2)
- SPAG4 (sperm associated antigen 4)
- NUP93 (nucleoporin 93)
- GTF2E1 (general transcription factor IIE subunit 1)
- VPS26A (VPS26 retromer complex component A)
- NFATC3 (nuclear factor of activated T cells 3)
- CCDC6 (coiled-coil domain containing 6)
- JPT1 (Jupiter microtubule associated homolog 1)
- ATIC (5-aminoimidazole-4-carboxamide ribonucleotide formyltransferase/IMP cyclohydrolase)

Decreased expression (39):
ISOC1, CCDC86, CHMP4B, KDM5C, PPIC, S100A1, GFRA1, SIX6, PHYHIP, FOLR3, COTL1, TESPA1, FKRP, CAMK4, ANO3, SOX5, HPCA, RUSF1, SMC1A, EPHB6, ALOX15B, TEX10, PDE8B, BASP1, BAD,
LOC107985101, PCK1, SCN8A, ATP11B, TRAPPC6A, SIM1, LIN7A, PUDP, TRMT61A, PAX9, NME8, EIF5AL1, TSHB, NFKBIB
